CRCGN009_HEPG2_24H:B05
Homo sapiens, Harmonizome dataset Carcinogenome Chemical Perturbation Carcinogenicity Signatures

DMSO perturbation at 24 h in HEPG2 (Carcinogenome)

Set type: small molecule perturbation
Association: gene-small molecule perturbation associations by differential expression of gene following small molecule perturbation
Measurement: gene expression by L1000 assay

Increased expression (26):
- STK10 (serine/threonine kinase 10)
- NOTCH1 (notch receptor 1)
- HERC6 (HECT and RLD domain containing E3 ubiquitin protein ligase family member 6)
- CLPX (caseinolytic mitochondrial matrix peptidase chaperone subunit X)
- CIAO3 (cytosolic iron-sulfur assembly component 3)
- HEBP1 (heme binding protein 1)
- ABCC5 (ATP binding cassette subfamily C member 5)
- AMDHD2 (amidohydrolase domain containing 2)
- ADAM10 (ADAM metallopeptidase domain 10)
- PPARG (peroxisome proliferator activated receptor gamma)
- IKBKE (inhibitor of nuclear factor kappa B kinase subunit epsilon)
- RRS1 (regulator of ribosome synthesis 1)
- RPL39L (ribosomal protein L39 like)
- BACE2 (beta-secretase 2)
- CARMIL1 (capping protein regulator and myosin 1 linker 1)
- PMM2 (phosphomannomutase 2)
- CASP2 (caspase 2)
- ABHD6 (abhydrolase domain containing 6, acylglycerol lipase)
- MAP7 (microtubule associated protein 7)
- BZW2 (basic leucine zipper and W2 domains 2)
- IKZF1 (IKAROS family zinc finger 1)
- HOXA10 (homeobox A10)
- LPAR2 (lysophosphatidic acid receptor 2)
- CLCN5 (Cl-/H+ antiporter 5)
- DDX39A (DExD-box helicase 39A)
- GPER1 (G protein-coupled estrogen receptor 1)

Decreased expression (31):
- ADI1 (acireductone dioxygenase 1)
- THAP11 (THAP domain containing 11)
- IARS2 (isoleucyl-tRNA synthetase 2, mitochondrial)
- GNAS (GNAS complex locus)
- HMGCS1 (3-hydroxy-3-methylglutaryl-CoA synthase 1)
- ITFG1 (integrin alpha FG-GAP repeat containing 1)
- DNM1L (dynamin 1L)
- ATP6V1D (ATPase H+ transporting V1 subunit D)
- ST6GALNAC2 (ST6 N-acetylgalactosaminide alpha-2,6-sialyltransferase 2)
- RPS4Y1 (ribosomal protein S4 Y-linked 1)
- MRPS16 (mitochondrial ribosomal protein S16)
- HERPUD1 (homocysteine inducible ER protein with ubiquitin like domain 1)
- ZMIZ1 (zinc finger MIZ-type containing 1)
- C2CD5 (C2 calcium dependent domain containing 5)
- MRPS2 (mitochondrial ribosomal protein S2)
- PSMB10 (proteasome 20S subunit beta 10)
- EGF (epidermal growth factor)
- NR2F6 (nuclear receptor subfamily 2 group F member 6)
- PLEKHJ1 (pleckstrin homology domain containing J1)
- UQCRQ (ubiquinol-cytochrome c reductase complex III subunit VII)
- NBEA (neurobeachin)
- CA8 (carbonic anhydrase 8 (inactive))
- SLC7A5 (solute carrier family 7 member 5)
- NCKAP1 (NCK associated protein 1)
- ZNF586 (zinc finger protein 586)
- DUSP10 (dual specificity phosphatase 10)
- RPRD2 (regulation of nuclear pre-mRNA domain containing 2)
- PAIP1 (poly(A) binding protein interacting protein 1)
- PPP1CB (protein phosphatase 1 catalytic subunit beta)
- RNPEPL1 (arginyl aminopeptidase like 1)
- LGALS1 (galectin 1)
